Gene set: Dorzolamide (hydrochloride)_HepG2/C3A
Species: Homo sapiens
Database: Harmonizome dataset Tahoe Therapeutics Tahoe 100M Perturbation Atlas
Description: Dorzolamide (hydrochloride) perturbation in HepG2/C3A cell line (Tahoe Therapeutics)
Set type: drug perturbation
Association: gene-drug perturbation associations by differential expression of gene following drug perturbation
Measurement: gene expression by RNA-seq

Increased expression (100):
MT2A, RPS12, RPL37A, RPL4, DDIT4, RPS3, HSP90AB1, SERPINE1, RPS2, RPS6, RPS17, RPS19, ENO1, PTMA, RPL26, PRRC2C, BHLHE40, HLA-A, DHRS2, RPL5, RPL9, RPL17-C18orf32, CCL20, EIF1, RPL23,
RPS18, RACK1, RPL12, RPS8, RPS15A, RPS14, RPLP1, RPL35, ICAM1, ID2, RPL37, ZFP36L1, BIRC3, RPL18, RPL36, RPL30, SET, APOA1, PFKFB3, IGFBP1, TNS1, RPL31, NACA, FTH1, SERPINA3,
RPL13A, RPL10A, HGS, TIMP1, RBM25, RPL27, RSRC2, RPL35A, ISG15, VIM, PPP1R15A, HNRNPA1, PSMA7, SRRM1, GOLGA4, RPS20, SEMA3B, TMSB4X, RPLP2, BTN3A3, EGLN1, B2M, HDGF, GABBR1, RPS27A,
NFE2L1, CNOT8, RPS29, BNIP3, TMSB10, LOC102724023, MXI1, OGA, NFKBIA, ANP32B, TLN1, PRRC2A, SRRM2, PRELID2, ATP5F1E, DOT1L, GPX4, PABPN1, RPS4X, ENO2, HILPDA, RPS27, SREK1, ATF4, GPRC5A

Decreased expression (100):
IGF2, FN1, APOB, FBF1, PLCB1, FNDC3B, GPC6, SERPINA1, EHBP1, GAPDH, RERE, MAML2, SLC38A2, AKAP12, DST, LRMDA, PEG3, VCL, C3, SAMD4A, GMDS, GPC3, NPAS2, ROBO1, TPT1,
TMEM123, PTPRM, ATXN1, STAU1, DOCK4, ITGAV, TRIO, TM4SF1, EML4, ELL2, NKD1, A2M, FRMD5, FARP1, ZBTB20, PTCHD4, EXT1, HSPA5, IGF1R, PDLIM5, SESTD1, MAN1A1, ROCK2, MAGI2, TRIM26,
JMJD1C, ITGA2, FMNL2, PLOD2, LPP, ITPR2, TBC1D8, PAWR, EPS8, ZFAND3, PTPRK, ACSL4, SNTB1, FOXP1, AK1, CP, APOA2, CNKSR3, ITGB1, OSBPL10, RUNX1, SOD2, LCOR, GNB1, DLC1,
DNAH17, DSPP, PDIA3, TCF12, PARD3, MBNL2, SCN9A, BMPR2, MBNL3, SOX5, RPS24, GLG1, FAT1, ARIH1, VMP1, LMCD1, TPM4, ITIH2, SRGAP1, ACSL3, USP34, CRIM1, SPTBN1, PTTG1IP, ITGA1
